# CRCGN014_HEPG2_3H:D13

Organism: Homo sapiens
Source: Harmonizome dataset Carcinogenome Chemical Perturbation Carcinogenicity Signatures
Set type: small molecule perturbation
Association: gene-small molecule perturbation associations by differential expression of gene following small molecule perturbation
Measurement: gene expression by L1000 assay

mitoxantrone 20.0 um perturbation at 3 h in HEPG2 (Carcinogenome)

Increased expression (76):
- ABCC5 (ATP binding cassette subfamily C member 5)
- MAP7 (microtubule associated protein 7)
- GSTZ1 (glutathione S-transferase zeta 1)
- ANO1 (anoctamin 1)
- CEBPZ (CCAAT enhancer binding protein zeta)
- PNKP (polynucleotide kinase 3'-phosphatase)
- CIAO3 (cytosolic iron-sulfur assembly component 3)
- SLC27A3 (solute carrier family 27 member 3)
- EPN2 (epsin 2)
- STIMATE (STIM activating enhancer)
- USP6NL (USP6 N-terminal like)
- GPER1 (G protein-coupled estrogen receptor 1)
- PRCP (prolylcarboxypeptidase)
- HEBP1 (heme binding protein 1)
- CEBPD (CCAAT enhancer binding protein delta)
- CXCL2 (C-X-C motif chemokine ligand 2)
- SULF1 (sulfatase 1)
- RRS1 (regulator of ribosome synthesis 1)
- CHN1 (chimerin 1)
- TRAP1 (TNF receptor associated protein 1)
- THOC6 (THO complex subunit 6)
- NECTIN4 (nectin cell adhesion molecule 4)
- CLNS1A (chloride nucleotide-sensitive channel 1A)
- FKBP14 (FKBP prolyl isomerase 14)
- INTS3 (integrator complex subunit 3)
- CYCS (cytochrome c, somatic)
- MSRA (methionine sulfoxide reductase A)
- COPS7B (COP9 signalosome subunit 7B)
- POLE2 (DNA polymerase epsilon 2, accessory subunit)
- EEF2KMT (eukaryotic elongation factor 2 lysine methyltransferase)
- SLC75A1 (solute carrier family 75 member 1)
- NDUFB5 (NADH:ubiquinone oxidoreductase subunit B5)
- CHMP6 (charged multivesicular body protein 6)
- KIF26B (kinesin family member 26B)
- CHST1 (carbohydrate sulfotransferase 1)
- CCNA1 (cyclin A1)
- HACD3 (3-hydroxyacyl-CoA dehydratase 3)
- SEMA6C (semaphorin 6C)
- TSEN2 (tRNA splicing endonuclease subunit 2)
- SLC29A2 (solute carrier family 29 member 2)
- HOXC10 (homeobox C10)
- TNNT3 (troponin T3, fast skeletal type)
- ANO10 (anoctamin 10)
- GARRE1 (granule associated Rac and RHOG effector 1)
- SIPA1L3 (signal induced proliferation associated 1 like 3)
- PROCR (protein C receptor)
- SCRN1 (secernin 1)
- PPP4C (protein phosphatase 4 catalytic subunit)
- FGF20 (fibroblast growth factor 20)
- GET1 (guided entry of tail-anchored proteins factor 1)
- DYNLT3 (dynein light chain Tctex-type 3)
- HOXC4 (homeobox C4)
- UBL5 (ubiquitin like 5)
- UBE2L6 (ubiquitin conjugating enzyme E2 L6)
- MEGF6 (multiple EGF like domains 6)
- MRPL48 (mitochondrial ribosomal protein L48)
- MACROD1 (mono-ADP ribosylhydrolase 1)
- DUSP28 (dual specificity phosphatase 28)
- NBAS (NBAS subunit of NRZ tethering complex)
- DPY19L4 (dpy-19 like 4)
- POLL (DNA polymerase lambda)
- COX7A2L (cytochrome c oxidase subunit 7A2 like)
- VPS35L (VPS35 endosomal protein sorting factor like)
- ITGA8 (integrin subunit alpha 8)
- HPGDS (hematopoietic prostaglandin D synthase)
- NPDC1 (neural proliferation, differentiation and control 1)
- NUP133 (nucleoporin 133)
- ARL8B (ARF like GTPase 8B)
- CHMP2A (charged multivesicular body protein 2A)
- FAM204A (family with sequence similarity 204 member A)
- DNAH7 (dynein axonemal heavy chain 7)
- FAM149A (family with sequence similarity 149 member A)
- CHRNG (cholinergic receptor nicotinic gamma subunit)
- PRELID3A (PRELI domain containing 3A)
- TEX10 (testis expressed 10)
- HSPBP1 (HSPA (Hsp70) binding protein 1)

Decreased expression (102):
- FASTKD5 (FASTK mitochondrial RNA regulator 5)
- NFKBIA (NFKB inhibitor alpha)
- MYC (MYC proto-oncogene, bHLH transcription factor)
- IER3 (immediate early response 3)
- CCNB2 (cyclin B2)
- TRIB1 (tribbles pseudokinase 1)
- CDKN1B (cyclin dependent kinase inhibitor 1B)
- RPP38 (ribonuclease P/MRP subunit p38)
- UBE3C (ubiquitin protein ligase E3C)
- DNAJB1 (DnaJ heat shock protein family (Hsp40) member B1)
- DDIT4 (DNA damage inducible transcript 4)
- CASP3 (caspase 3)
- LDHD (lactate dehydrogenase D)
- ARID5B (AT-rich interaction domain 5B)
- SUV39H1 (SUV39H1 histone lysine methyltransferase)
- MRPS2 (mitochondrial ribosomal protein S2)
- DUSP6 (dual specificity phosphatase 6)
- CDK7 (cyclin dependent kinase 7)
- TARBP1 (tRNA guanosine 2 -O-methyltransferase TARBP1)
- RFC2 (replication factor C subunit 2)
- TBPL1 (TATA-box binding protein like 1)
- UGDH (UDP-glucose 6-dehydrogenase)
- FOSL1 (FOS like 1, AP-1 transcription factor subunit)
- TUBB6 (tubulin beta 6 class V)
- KLHL21 (kelch like family member 21)
- YTHDF1 (YTH N6-methyladenosine RNA binding protein F1)
- CDC25B (cell division cycle 25B)
- ZW10 (zw10 kinetochore protein)
- ZBTB35 (zinc finger and BTB domain containing 35)
- SMG8 (SMG8 nonsense mediated mRNA decay factor)
- TXNRD1 (thioredoxin reductase 1)
- CNDP2 (carnosine dipeptidase 2)
- MAD2L1BP (MAD2L1 binding protein)
- IARS2 (isoleucyl-tRNA synthetase 2, mitochondrial)
- NCK1 (NCK adaptor protein 1)
- GCC1 (GRIP and coiled-coil domain containing 1)
- KEAP1 (kelch like ECH associated protein 1)
- TXLNA (taxilin alpha)
- ADO (2-aminoethanethiol dioxygenase)
- ZNF586 (zinc finger protein 586)
- CEBPA (CCAAT enhancer binding protein alpha)
- CGRRF1 (cell growth regulator with ring finger domain 1)
- DNTTIP2 (deoxynucleotidyltransferase terminal interacting protein 2)
- TRIM13 (tripartite motif containing 13)
- BCL10 (BCL10 immune signaling adaptor)
- TLR4 (toll like receptor 4)
- UBAP1 (ubiquitin associated protein 1)
- RGS2 (regulator of G protein signaling 2)
- ZNF267 (zinc finger protein 267)
- IP6K2 (inositol hexakisphosphate kinase 2)
- ZNF7 (zinc finger protein 7)
- HSD17B11 (hydroxysteroid 17-beta dehydrogenase 11)
- KLHL9 (kelch like family member 9)
- BIRC2 (baculoviral IAP repeat containing 2)
- PPM1D (protein phosphatase, Mg2+/Mn2+ dependent 1D)
- HOXA5 (homeobox A5)
- YRDC (yrdC N6-threonylcarbamoyltransferase domain containing)
- TIPARP (TCDD inducible poly(ADP-ribose) polymerase)
- CSK (C-terminal Src kinase)
- PNRC1 (proline rich nuclear receptor coactivator 1)
- FBXO34 (F-box protein 34)
- TRIB3 (tribbles pseudokinase 3)
- KBTBD4 (kelch repeat and BTB domain containing 4)
- ZNF443 (zinc finger protein 443)
- TBCC (tubulin folding cofactor C)
- NRBF2 (nuclear receptor binding factor 2)
- GTF2B (general transcription factor IIB)
- PLAGL2 (PLAG1 like zinc finger 2)
- GNAS (GNAS complex locus)
- PLEKHJ1 (pleckstrin homology domain containing J1)
- ID1 (inhibitor of DNA binding 1)
- MIS12 (MIS12 kinetochore complex component)
- SQSTM1 (sequestosome 1)
- TAF7 (TATA-box binding protein associated factor 7)
- AHR (aryl hydrocarbon receptor)
- PTGDS (prostaglandin D2 synthase)
- FAM53C (family with sequence similarity 53 member C)
- POLG2 (DNA polymerase gamma 2, accessory subunit)
- EGR1 (early growth response 1)
- ZNF16 (zinc finger protein 16)
- TIMM9 (translocase of inner mitochondrial membrane 9)
- RAP1GAP (RAP1 GTPase activating protein)
- MIURF (mitochondrial elongation factor 1 upstream open reading frame)
- GEMIN4 (gem nuclear organelle associated protein 4)
- ZNF574 (zinc finger protein 574)
- ZNF518A (zinc finger protein 518A)
- OGN (osteoglycin)
- PCCB (propionyl-CoA carboxylase subunit beta)
- KYNU (kynureninase)
- GGNBP2 (gametogenetin binding protein 2)
- TSC22D1 (TSC22 domain family member 1)
- NKAPD1 (NKAP domain containing 1)
- CYREN (cell cycle regulator of NHEJ)
- ZNF212 (zinc finger protein 212)
- CTDSP1 (CTD small phosphatase 1)
- RAB9A (RAB9A, member RAS oncogene family)
- HTR3A (5-hydroxytryptamine receptor 3A)
- NUP62 (nucleoporin 62)
- PNRC2 (proline rich nuclear receptor coactivator 2)
- ASTE1 (asteroid structure-specific endonuclease 1)
- JRKL (JRK like)
- EGR3 (early growth response 3)
